Organism: Mus musculus
Source: Enrichr library Gene Perturbations from GEO
Set type: genes differentially expressed after knockdown, knockout, mutation or overexpression of the named gene
Resource: http://www.ncbi.nlm.nih.gov/geo/

Up-regulated or higher (284):
1200015M12Rik, 2700079J08Rik, 3930401B19Rik, A130040M12Rik, Actn1, Actr3, AI314760, AI467606, Akr1b1, Akr1c12, Akr1c13, Apobec3, Apoe, Arf6, Arl6ip5, Arpc3, Arpc5, Atp5f1e, Atp5mj, Atp6v1d, Aurkaip1, AY036118, B230214O09Rik, B4galnt1, Bach2,
Btg1, Btg2, Btla, C1qtnf12, Calm1, Calm2, Capza1, Capza2, Ccl5, Ccm2, Ccnd2, Ccr7, Cd2, Cd3d, Cd44, Cd52, Cd53, Cd69, Cd74, Cd79b, Cdipt, Cdk17, Cnih1, Cnn2, Coro1a,
Cox6a1, Cox7a2l, Crbn, Cstf2t, Ctss, Cyba, Cytip, D17H6S56E-5, Dad1, Dapl1, Dazap2, Dctn6, Ddx3x, Dnajc15, Dock11, Dtx3l, E430024C06RIK, Eef1b2, Eef1d, Eef2, Efhd2, Eif2s2, Eif3e, Eif3f, Eif3k,
Exosc9, Fam3c, Fau, Fcmr, Fkbp3, Foxn3, Gimap3, Gimap4, Gimap6, Gimap9, Gm10268, Gm10269, Gm10335, Gm10709, Gm11346, Gm12191, Gm12508, Gm13363, Gm13430, Gm15708, Gm16409, Gm6756, Gm8369, Gmfg, Gnai2,
Gpi1, Gpr18, Gpr183, H2-Aa, H2-K1, H2-Q7, H2-T22, H2-T23, H2ac23, H2bc4, Hars1, Hcst, Higd2a, Hint1, Hmgb2, Hnrnpul1, Hopx, Hvcn1, Ifi209, Ifi213, Ifi27l2a, Ifi47, Ifit1bl1, Imp3, Il7r,
Itga6, Itm2a, Itm2b, Jpt1, Kbtbd11, Kcnn4, Khdrbs1, Klhl9, Klk8, Lamp1, Laptm5, Lbr, Lef1, Leprotl1, Limd2, LOC100044627, LOC100503721, LOC100504949, Ltb, Ly6c1, Ly6d, Ly6e, Mdh1, Mettl23, Mff,
Mrpl30, Ms4a1, Ms4a4b, Ms4a4c, Ms4a6b, Msn, Myh9, Myl12b, Naca, Ndufa3, Ndufv3, Ngdn, Nherf1, Nme1, Nme2, Noazfp, Nop10, Nop53, Npc2, Nsa2, Nt5c, Id3, P2ry10, Paip2, Pcbp2,
Pde3b, Pdk1, Pfdn5, Pfdn6, Pink1, Pnp, Pnp2, Pnrc1, Polr1c, Polr2k, Ppm1h, Prdx3, Psmb4, Psmb6, Ptpn18, Ptprcap, Qdpr, Rabac1, Retreg1, Rp9, Rpgrip1, Rpl11, Rpl14, Rpl18, Rpl19,
Rpl21, Rpl22, Rpl22l1, Rpl24, Rpl27, Rpl32, Rpl34, Rpl35, Rpl35a, Rpl36al, Rpl36a, Rpl37a, Rpl6, Rpl8, Rpl9, Rplp2, Rps10, Rps13, Rps15, Rps15a, Rps19, Rps20, Rps21, Rps23, Rps24, Rps25,
Rps27a, Rps27rt, Rps3, Rps6-ps2, Rps7, Rps8, Rps9, Rpsa, Rtp4, Rtraf, S100a11, Saraf, Selenop, Selenow, Sell, Sf3b6, Sh3bgrl3, Skp1, Slfn2, Smc4, Smim8, Snhg6, Snrpe, Snrpf, Sp3,
Srp14, Srp54a, St8sia6, Stk17b, Stk26, Suclg2, Sun2, Tcf7, Tcra, Tdp2, Tgtp1, Thy1, Tmbim6, Tmem14c, Tmem50a, Tmem71, Tomm20, Lcp1, Tprg1l, Trav12n-2, Trgv3, Trim30a, Tspan13, Ttc27, Uqcrb,
Uqcrh, Usp38, Usp39, Vamp8, Wdr82, Xist, Ywhaz, Zfp871

Down-regulated or lower (316):
5330406M23Rik, 5830435N17Rik, 5830469G19Rik, 9630010G10Rik, A130064L14RIK, A130071D04Rik, A430102J17Rik, A630023P12Rik, Acap1, Acp5, Acsl5, Actn4, Adcy7, Ahcy, Ahsp, AI506816, Alad, Alox5ap, Anapc5, Ankrd13a, Anp32b, Appl2, Aqp1, Arf1, Arhgap45,
Arid1a, Asns, Atp10d, Atp5f1b, Atp5mc3, Atp5pf, Atp6v0c, BC023969, BC094435, Birc5, Blvrb, Bsg, C130015C19, C230085N15Rik, C77673, Ca1, Ca2, Cacybp, Calr, Ccnb1ip1, Ccnl1, Ccnl2, Cd24a, Cd3e, Cd48,
Cd7, Cdc20, Cdc6, Cdca8, Cdk1, Cdk5rap1, Ciao2a, Cks2, Cldn13, Clk1, Cox5a, Cox6b2, Cst3, Ctse, Ctsg, Cxcr4, Cyc1, D230044B12Rik, Ddit4, Ddx17, Ddx5, Dek, Dennd2d, Dgka, Dnajc7,
Dusp1, Dut, Dynll1, Dynlt1a, E330020D12Rik, Eef1a1, Eif1, Eif2s1, Eif4a2, Eif5a, Elane, Eno1b, Erdr1x, Erh, Ermap, Ero1a, Ezh2, F13a1, Fam117a, Fh1, Fos, Fth1, Ftl1, Ftl2-ps, Fus,
Gapdh, Gas5, Glrx5, Gm10221, Gm11847, Gm12481, Gm16374, Gm19313, GM19420, Gm19816, GM20120, Gm2897, Gm3373, Gm5643, Gm5805, Gm6402, GM6453, Gm6788, Gm8225, Gnb1, Gnb2, Gng10, Gnl3, Gpx1, Gramd1a,
Gsta4, Gstm5, Gstp1, Gzma, H2az1, H3f3b, H60a, Hax1, Hba-a2, Hbb-b1, Hebp1, Hemgn, Hmbs, Hmgb1, Hmgb3, Hmgn1, Hmgn2-ps1, Hnrnpa1, Hnrnpa2b1, Hnrnpdl, Hnrnph1, Hnrnpll, Hpf1, Hsp90aa1, Hsp90b1,
Hspa5, Hspd1, Hspe1, Hsph1, Ifi203, Ifi204, Ifitm1, Ifitm2, Igha, Ighm, Igkc, Igkv6-23, Igkv8-30, Igkv9-120, Iglc2, Iglc3, Iglv1, Ikbke, Ikzf2, Inpp4b, Itgb2, Ivns1abp, Jchain, Klf1, Klra16,
Kpna2, Laptm4a, Lck, Lgals1, Lgals3, Lgals9, LOC100047604, LOC100505027, LOC433053, Ly6a, Lyz1, Lyz2, Macroh2a1, Mcm5, Mcm6, Mcm7, Mcpt8, Metap2, Mki67, Mndal, Mogs, Morf4l2, Mpo, Mrfap1, Mrpl18,
Mtm1, Neat1, Nfkbiz, Nop56, Nptn, Nxf1, Oaz1, Oaz1-ps, Odc1, Ogt, Pabpc4, Pacsin2, Pank4, Pcna, Pfn1, Phf10, Plac8, Plgrkt, Pnn, Ppia, Ppid, Ppm1g, Ppp1ca, Prdx2, Prim1,
Prpf8, Cap1, Prtn3, Ptma, Rabggtb, Ranbp1, Rbl2, Rbm39, Rbmxl1, Rexo2, Rhag, Rhd, Rpl10a, Rpl17, Rpl17-ps10, Rpl41, Rplp0, Rps12, Rps14, Rps17, Rps28, Rps6-ps4, Rrm2, Rsrp1, S100a10,
S100a4, S100a8, S100a9, Scpep1, Serpina3g, Sfr1, Sgk1, Sirt7, Slbp, Slc25a5, Slc44a2, Smc5, Snhg1, Snord47, Snrpa1, Snrpb, Snrpd2, Snx3, Srsf1, Srsf2, Srsf5, Srsf6, Srsf7, Ssrp1, Stard10,
Stmn1, Stx16, Sulf2, Supt16, Tbc1d10c, Tbk1, Tceal9, Tcp1, Tfdp1, Timm17a, Tipin, Tlr1, Tma7, Tmem87a, Tmsb10, Tmsb4x, Tnip1, Tpt1, Trgv1, Txn1, Txnip, Tyrobp, U2af1, Ubac1, Ubb-ps,
Ubc, Ube2c, Uba52, Ubp1, Uqcrc1, Vcp, Vdac2, Vim, Wdr46, Wtap, Xlr4b, Xpnpep1, Ybx3, Ywhae, Zfas1, Zfp207

Set: Uqcr10 OE mouse GSE46600 sample 242
Study: GSE46600
